Gene set: CPC004 PC3 24H-geldanamycin-10.0
Species: Homo sapiens
Database: Enrichr library LINCS L1000 Chem Pert
Set type: genes differentially expressed after treatment with a drug or compound
Resource: https://clue.io/

Up-regulated or higher (48):
- ABHD2 (abhydrolase domain containing 2, acylglycerol lipase)
- ACAP1 (ArfGAP with coiled-coil, ankyrin repeat and PH domains 1)
- ADH5 (alcohol dehydrogenase 5 (class III), chi polypeptide)
- AOAH (acyloxyacyl hydrolase)
- APEH (acylaminoacyl-peptide hydrolase)
- APOBR (apolipoprotein B receptor)
- ARHGAP25 (Rho GTPase activating protein 25)
- ASPHD1 (aspartate beta-hydroxylase domain containing 1)
- ASPN (asporin)
- ATP13A1 (ATPase 13A1)
- BSPRY (B-box and SPRY domain containing)
- CACNA1D (calcium voltage-gated channel subunit alpha1 D)
- CDC14A (cell division cycle 14A)
- CDC5L (cell division cycle 5 like)
- CHD5 (chromodomain helicase DNA binding protein 5)
- CLPX (caseinolytic mitochondrial matrix peptidase chaperone subunit X)
- COPS7A (COP9 signalosome subunit 7A)
- COPS8 (COP9 signalosome subunit 8)
- COPZ1 (coat protein complex I subunit zeta 1)
- DBI (diazepam binding inhibitor, acyl-CoA binding protein)
- DDX4 (DEAD-box helicase 4)
- DICER1 (dicer 1, ribonuclease III)
- DNAJB4 (DnaJ heat shock protein family (Hsp40) member B4)
- DTNA (dystrobrevin alpha)
- FBXO24 (F-box protein 24)
- FOXJ2 (forkhead box J2)
- FSCN1 (fascin actin-bundling protein 1)
- GOSR1 (golgi SNAP receptor complex member 1)
- HAVCR1 (hepatitis A virus cellular receptor 1)
- HSP90B1 (heat shock protein 90 beta family member 1)
- HSPH1 (heat shock protein family H (Hsp110) member 1)
- IGHM (immunoglobulin heavy constant mu)
- IQGAP1 (IQ motif containing GTPase activating protein 1)
- KDSR (3-ketodihydrosphingosine reductase)
- MAP2K5 (mitogen-activated protein kinase kinase 5)
- MELK (maternal embryonic leucine zipper kinase)
- MPZL1 (myelin protein zero like 1)
- MSX1 (msh homeobox 1)
- NAXD (NAD(P)HX dehydratase)
- NREP (neuronal regeneration related protein)
- PHGDH (phosphoglycerate dehydrogenase)
- PKLR (pyruvate kinase L/R)
- REEP4 (receptor accessory protein 4)
- RITA1 (RBPJ interacting and tubulin associated 1)
- RPA2 (replication protein A2)
- SOX11 (SRY-box transcription factor 11)
- ZNF586 (zinc finger protein 586)
- ZW10 (zw10 kinetochore protein)

Down-regulated or lower (77):
- ABCD3 (ATP binding cassette subfamily D member 3)
- ADGRA2 (adhesion G protein-coupled receptor A2)
- ADGRE3 (adhesion G protein-coupled receptor E3)
- AMBRA1 (autophagy and beclin 1 regulator 1)
- ANO10 (anoctamin 10)
- APC (APC regulator of Wnt signaling pathway)
- APOE (apolipoprotein E)
- AQP1 (aquaporin 1 (Colton blood group))
- ARL1 (ARF like GTPase 1)
- ART3 (ADP-ribosyltransferase 3 (inactive))
- ASGR2 (asialoglycoprotein receptor 2)
- ASTN1 (astrotactin 1)
- ATAD2 (ATPase family AAA domain containing 2)
- ATF1 (activating transcription factor 1)
- ATP6V1D (ATPase H+ transporting V1 subunit D)
- ATXN2L (ataxin 2 like)
- BAG4 (BAG cochaperone 4)
- BRCA2 (BRCA2 DNA repair associated)
- C7 (complement C7)
- CARMIL1 (capping protein regulator and myosin 1 linker 1)
- CD86 (CD86 molecule)
- CDC16 (cell division cycle 16)
- CDHR1 (cadherin related family member 1)
- CEP72 (centrosomal protein 72)
- CEP85 (centrosomal protein 85)
- CHRNA4 (cholinergic receptor nicotinic alpha 4 subunit)
- CLDN7 (claudin 7)
- CLEC7A (C-type lectin domain containing 7A)
- CLINT1 (clathrin interactor 1)
- CNOT4 (CCR4-NOT transcription complex subunit 4)
- CPNE6 (copine 6)
- CYP51A1 (cytochrome P450 family 51 subfamily A member 1)
- EIF4EBP1 (eukaryotic translation initiation factor 4E binding protein 1)
- EIF5A (eukaryotic translation initiation factor 5A)
- EPB41L2 (erythrocyte membrane protein band 4.1 like 2)
- EPHA7 (EPH receptor A7)
- ERBIN (erbb2 interacting protein)
- ESS2 (ess-2 spliceosome associated protein)
- FOLH1 (folate hydrolase 1)
- GABRG2 (gamma-aminobutyric acid type A receptor subunit gamma2)
- GADD45B (growth arrest and DNA damage inducible beta)
- GINS3 (GINS complex subunit 3)
- GTF2E2 (general transcription factor IIE subunit 2)
- GUCY1A2 (guanylate cyclase 1 soluble subunit alpha 2)
- H2AC4 (H2A clustered histone 4)
- HDGFL3 (HDGF like 3)
- HNRNPH3 (heterogeneous nuclear ribonucleoprotein H3)
- HSP90AA1 (heat shock protein 90 alpha family class A member 1)
- IER3IP1 (immediate early response 3 interacting protein 1)
- IKBKE (inhibitor of nuclear factor kappa B kinase subunit epsilon)
- KAZN (kazrin, periplakin interacting protein)
- KIAA0753 (KIAA0753)
- KIF14 (kinesin family member 14)
- NR1H2 (nuclear receptor subfamily 1 group H member 2)
- NRAS (NRAS proto-oncogene, GTPase)
- NT5DC2 (5'-nucleotidase domain containing 2)
- NUBP2 (NUBP iron-sulfur cluster assembly factor 2, cytosolic)
- PPFIBP2 (PPFIB scaffold protein 2)
- PPIA (peptidylprolyl isomerase A)
- PPP1R17 (protein phosphatase 1 regulatory subunit 17)
- PROS1 (protein S)
- PSMG1 (proteasome assembly chaperone 1)
- PTPRC (protein tyrosine phosphatase receptor type C)
- PUM2 (pumilio RNA binding family member 2)
- RUVBL1 (RuvB like AAA ATPase 1)
- SH3BP5 (SH3 domain binding protein 5)
- SPAG7 (sperm associated antigen 7)
- ST8SIA3 (ST8 alpha-N-acetyl-neuraminide alpha-2,8-sialyltransferase 3)
- TGFBR2 (transforming growth factor beta receptor 2)
- TOR1A (torsin family 1 member A)
- TRAM2 (translocation associated membrane protein 2)
- USP22 (ubiquitin specific peptidase 22)
- ZMIZ1 (zinc finger MIZ-type containing 1)
- ZNF821 (zinc finger protein 821)
- ZNF83 (zinc finger protein 83)
- ZNF862 (zinc finger protein 862)
- ZNF91 (zinc finger protein 91)
